# Mephentermine

Organism: Homo sapiens
Source: Enrichr library LINCS L1000 Chem Pert Consensus Sigs
Set type: genes differentially expressed after treatment with a drug or compound
Resource: https://maayanlab.cloud/sigcom-lincs/#/Download

Up-regulated or higher (248):
A2M, AADAC, ABCA8, ACAA2, ACSL5, ADCY7, ADPGK, AGT, AHCYL2, ALDH1A2, ANOS1, APOD, AQP9, ARHGAP25, ASS1, ATP1A2, ATXN1, B4GALT5, B4GAT1, BBOX1, BEX3, C4BPA, CA12, CALML3, CALML5,
CASP7, CCNF, CCRL2, CD248, CD320, CD36, CD8A, CD93, CDC20, CDC42EP4, CDKN2C, CDO1, CDSN, CELF2, CHD1L, CHI3L1, CLPX, CLU, CNOT4, COL3A1, COL5A2, CORO2B, CRABP1, CRABP2, CST7,
CTSG, CTSK, CX3CR1, CXCL13, CXCL14, CYP2C8, CYP3A4, DCLK1, DCP1A, DIPK1A, DLC1, DNMBP, DOCK10, DPP8, DSG1, EDNRB, EFHD1, EGFL6, EGR2, ELOVL2, EMP3, ERBB2, F12, FABP5, FAR2,
FCGBP, FEZ1, FKBP11, FMO4, FOXM1, FRZB, FXYD1, GABRP, GAL, GALC, GC, GGA1, GJA1, GMFB, GNAS, GOLGA8H, GPM6B, GUSB, GZMB, GZMH, HEATR1, HEY1, HNRNPH2, HOPX, IDE,
IFITM3, IL1RN, ITM2A, ITPRID2, JCHAIN, KCND3, KCNJ2, KCNJ8, KCNMB4, KIF18B, KLK5, KLK6, KLK7, KLK8, KLRK1, KRT1, KRT14, KRT16, KRT17, KRT2, KRT5, LAMP5, LCP2, LDB2, LECT2,
LPL, LTF, LXN, LYPD3, MACF1, MAGED1, MAMLD1, MAOB, MAP2K6, MCM3, MCM6, MKNK1, MLC1, MLPH, NEFM, NEO1, NES, NETO2, NID1, NOTCH3, NUDT11, NUP85, OLFM1, OLFML2A, ORM1,
P3H2, PAPSS2, PCOLCE, PCSK6, PDGFRB, PGAP3, PGBD5, PI3, PIK3C2B, PLIN2, PMP22, POLR3B, PPIC, PRC1, PRF1, PRKAR1A, PSMD4, PSTPIP2, PTCH1, PTN, PTPN7, RASA1, RBM26, RFTN1, RGS4,
RHOH, RIMS3, RNASE1, RPRD2, RTN2, RUNX3, RXRA, S100A7, S100A8, S100A9, SACS, SAMSN1, SASH3, SCGB1D2, SCGB2A2, SDC3, SELENBP1, SERPINA4, SERPINB9, SERPINF1, SERPING1, SETBP1, SFN, SFTPB, SKP2,
SLC16A1, SLC1A3, SLC5A6, SLC6A1, SNX10, SORBS3, SOX11, SPARCL1, SPEN, SPINK2, SPINK5, SPON1, SPON2, SPRR1B, SPRY1, SPRY4, SRGN, SRRM2, STK10, SUB1, SUV39H1, TBX2, TCAF1, TCF4, TCN1,
TCTA, TDO2, TEX10, TFPI, TMEM158, TMEM176A, TMEM176B, TMEM45A, TSPAN7, TTN, TUBB2B, UBR4, UCHL1, VEGFD, VSNL1, WASL, YWHAH, ZEB1, ZFP36L2, ZIC1, ZNF106, ZNF586, ZW10

Down-regulated or lower (242):
ACSL3, ACTG2, AKAP12, AKIRIN1, AKR1C1, AKR1C2, AKR1C3, ALCAM, ALDOA, AMIGO2, ANXA3, ANXA5, AOPEP, AOX1, AP1M2, ARG2, ARMC1, ASRGL1, ATF3, ATP6V0B, ATP6V1G1, AXL, BAD, BEX4, BIRC3,
BMP6, BPHL, BST2, BTG1, BUD31, C7, CARHSP1, CCN2, CCNG2, CDC45, CDH13, CDK2AP2, CDKN1A, CDKN1C, CDS1, CEP57, CETN2, CFD, CHIC2, CITED2, CLGN, CNN1, COMP, CREB3, CRIP1,
CRISP3, CRISPLD2, CRK, CSGALNACT1, CTSB, CTSS, CYBB, DDIT4, DEPTOR, DES, DGAT1, DHCR24, DHRS2, DOCK9, DPYSL3, DSTN, E2F2, EIF2S3, EIF5A, ENOPH1, EPS8, ERAP2, ESRP1, F5, FADS3,
FDX1, FGFR3, FHL1, FHOD3, FLNB, FOSB, FTH1, FYB1, FZD5, FZD6, GCH1, GFPT1, GMDS, GNAI2, GOLGA2, GPNMB, GPX3, HEBP2, HECA, HLA-DMB, HOXC6, HSBP1, IARS2, ID1, IFI6,
IFRD1, IFRD2, IGFBP5, IL15, IL1R1, IL6ST, IL7R, INSIG1, ISG15, ISG20L2, ITPR3, KCNJ16, KHDRBS3, KLK2, KLK3, KRT23, KRT7, LAMTOR3, LBH, LEPROT, LIMCH1, LRRC1, LRRFIP1, LTBP3, LY96,
LYPLA1, MANSC1, MAP1LC3B, MAP7, MARCKS, MBOAT7, MGAM, MGST3, MRPL40, MSMO1, MYH11, MYO6, NDRG1, NEU1, NKX3-1, NMU, NPC2, NPDC1, NQO1, NR1D2, NR4A1, NR4A2, NT5E, NUDT9, NUPR1,
NUSAP1, OAT, OAZ1, OPLAH, OSMR, PCP4, PCYOX1, PDP1, PITX1, PLCB4, PLOD2, PLPP1, PLSCR1, POLD4, POLR2K, PPP1R13B, PRKAR2B, PSAP, PSCA, PSPH, PTX3, RAB29, RAD1, RAP2A, RGS10,
RMND1, RSL1D1, S100P, SAT1, SCD, SCNN1A, SEC31A, SERINC5, SERP1, SGCE, SGK1, SH3TC1, SH3YL1, SLC19A2, SLC35A3, SLC35E1, SLC38A1, SLC39A4, SLC44A4, SLC9D1, SNAP23, SNAP29, SORBS2, SPINT1, SPOCK1,
SQLE, SRPK2, STAR, STAT1, STC1, STEAP1, STX7, SULF1, SYNJ2, TBC1D9, TBL1XR1, TBPL1, TBX3, TCEA1, TCEAL2, TGFA, THBS1, TMBIM1, TMEM14B, TMEM243, TMEM47, TMEM63A, TNFAIP3, TOB1, TOX3,
TPM2, TRPS1, TSPYL5, TUFT1, TXNDC9, UAP1, UFM1, USO1, USP7, VEGFC, VNN1, WFDC2, YIPF5, YPEL5, ZC2HC1A, ZCCHC14, ZFAND1
